Gene set: Profiling Hcclm3 Shctrl Shkiaa1429 GSE134776 1
Species: Homo sapiens
Database: Enrichr library RNAseq Automatic GEO Signatures Human
Study: GSE134776
Set type: genes differentially expressed between conditions of a GEO RNA-seq study

Up-regulated or higher (250):
KRT19, CRISPLD2, ARSI, SEMA4B, PTCHD4, RHOBTB1, PRAP1, COX20, CTSH, WNT5A, FSTL1, ATP2B4, CD24, ARNT, COL7A1, TNRC18P1, SCARA3, CT476828.20, CFAP44, VMA21, RTEL1-TNFRSF6B, HMGB1P3, SPINT2, SCN5A, ABCA12,
SGPL1, COL1A1, B3GALNT1, SOX4, CTD-2132N18.3, CGNL1, RNF152, FOXD1, CYP1B1, GLUL, RASD2, IGSF3, RP11-894J14.5, MAMDC2, CDH13, EPDR1, FOXJ2, KRT7, RTL3, EBF4, TRAM2, TIMP3, C2orf72, MDGA1, GNG4,
CTD-2550O8.5, CCDC117, FZD8, MEST, HTRA1, MAST4, ARHGAP22, CDR1, AR, SIPA1L2, RP11-460E7.8, MTX3, FKBP7, ZMAT3, NAV2, COL6A1, SARDH, HFE, SEC14L1, IGF2, MACC1, JPH2, OSR1, CCDC87, LRIG1,
SH3KBP1, LPAR1, GDNF, CST7, TFPI2, KIF26B, IRX3, NONO, LRRC3, INHBB, MYO1F, SDK1, CXXC5, ADAMTS15, MUC20P1, OPN3, VCAN, WIPF1, NTRK3, NNT, UACA, FAR2P2, PGAP2, TBX3, SLIT3,
FOXA2, SIGLEC16, TOMM34, SLC16A9, WNT3, MEGF6, CTSF, DCHS1, SP6, PCSK9, PATJ, BORCS7-ASMT, RBMS1, ALDH1A3, KLF4, IGFBP2, PTGFRN, GRB10, TP53I11, GBP2, MNS1, GNA12, ZNF362, ADD3, FBLIM1,
RUNX2, SEMA5A, BMP7, MKX, LTBP2, CREB3L1, C14orf132, RP11-1035H13.3, PIEZO2, MBNL3, SKIL, IL1B, ELOA3P, PTGDS, SLIT2, GPRC5C, MTMR1, TMBIM4, CXCL12, OBSCN, NRP2, ETS2, FNDC10, LEF1, OLFML2B,
HMGA1, AC068533.7, MLPH, ADAM12, CHERP, DUSP10, GSTM1, LOXL4, DTX1, RP4-734P14.4, RIPK4, KMO, TNC, GPC6, NPTXR, GNAQ, AC138969.4, FBXL17, DUSP22, SHROOM2, VWF, PEDS1-UBE2V1, SLC44A5, COCH, SMIM11B,
SPOCK1, CLDN14, COL5A1, MSRB2, WWC3, ZNF841, DPYSL3, HHIPL2, RELN, ITPR3, FAM20C, ANPEP, HIF1AN, FGD5, HLA-DRA, SNAI2, FBN1, ABC7-42404400C24.1, PTK7, PMEPA1, SSH3, AC129492.1, DLL1, CAVIN3, EDARADD,
PRDX3, EFEMP2, ZMIZ1, RGCC, SMG1P2, MMP2, RP11-1021N1.1, CTSLP2, BCOR, TMTC3, C3, GNAO1, TNFAIP2, EDIL3, COL6A2, C5, TMPPE, RP11-96O20.4, NRP1, RNF150, FIBCD1, PCDHGA7, CHRDL1, SLC2A10, CDH6,
CTDSPL, RP11-598P20.5, SERPINA1, ERMP1, MYLK4, B3GNT4, PDCD7, HOMER2, CTSZ, OLFML3, ELF3, FN1, RRAD, RP11-467J12.4, AK3, SIKE1, CYCSP29, CD33, DMTN, POSTN, CDH10, NFIA, FGF12, ARHGAP32, ENPP1

Down-regulated or lower (250):
GREM1 STAT1 SCN9A P3H2 DUSP1 PLCB4 BTBD8 STXBP1 TUBA5P PLEKHB1 CLCN5 LUM HES5 GPR162 SOX13 LIMA1 C1orf226 BAZ2A TNNC1 GRB7 CCDC85A DDX47 WNK4 NDFIP2 RAB18
SLC7A2 ANKRD2 CKB MCAM COL5A2 AASS OLR1 SNX16 PTPN1 TNPO2 KISS1 TM4SF4 CDH12 PSG8 KCTD16 KIF5C TMEM52B MFGE8 MID1 MBOAT2 THEMIS2 GJA5 ADAM11 SYNGR2 NPPB
PLCXD2 IL6R ABHD5 HK1 HMCN2 DAGLB NRG2 HBEGF CRY1 ALOXE3 ANKRD20A2P PXN SLC2A2 RBPMS MRGPRF NQO1 RAD23B ABCA1 TACO1 EREG TSPAN13 ARID5B PIANP PPT1 TENM2
F2RL2 FNDC3A NCKAP1L BMP4 TPD52 TRAK2 LIPH EPOP PITPNC1 STXBP6 TPRG1L AVPI1 PARD6A NRAS SGK1 PROSER2 USP18 SLC17A7 ANKRD9 DPP4 POC1B ENO2 GNAI1 FGD2 MMP15
COXFA4L3 EIF5A2 BMP5 FGF5 ENTREP2 IFI27 F3 SPP1 TUBB4A DUSP5 NCR3LG1 CARMIL3 IFIT1 COL8A1 COQ10A CGN IGFBP1 VSTM1 LRRC20 PRR5L IL12A SORT1 ATP7B RAE1 FABP5P7
FXR2 ERBB3 CHIC1 IVNS1ABP LCE1F RBP7 STC1 CRYBG2 TRPC4 DCLK1 IL18 MOB3B SYT11 ITPR2 KLF5 ISG15 PNPT1 GABARAPL1 SLC27A2 TNIK ABLIM1 NTN4 ZNF620 RPS4XP8 CAVIN2
REEP2 EPHA6 TMEFF2 RAP1GAP2 SERPINB9 SERPINB7 CCL5 OAS2 B4GALT4 QPCT NOS1AP GPR4 SAMD9 CYP2S1 ARHGEF26 VGF NIPAL4 RAB43P1 MYH10 RUBCN C7 ACLY NFASC PPME1 SLC16A7
ADARB1 SYNPO2 TMCC2 SAP18 PER1 COL12A1 PNPLA5 ARHGAP45 ARRB2 SYNGR3 SH3RF1 ACSL4 PSG7 CAV2 SECTM1 PLSCR1 TNFRSF21 CSF2RB HK2 EFR3B DNAJB13 CDK16 ATP2A3 PKD1L2 CRACD
IL7R GTPBP4 DHRS2 CDRT4 SLC18A3 YJU2 VIRMA NEK7 ALDH1A1 MICU3 DBNDD1 FSD1 PRR36 NHS RGL1 OAS1 SERPINB2 UCP2 ATP13A3 CEND1 COL11A1 CCDC184 TENM1 PMP22 DAW1
ITPK1 PGF ANAPC13 PTS NPIPA5 KIT PSG2 GPRC5A RP11-61N20.3 LYPD6B TRIM9 HAPLN3 OAS3 PTGES PPFIA2 ZNF511-PRAP1 GLDC PNPO ATG101 TNFRSF11B VAT1L MAP2K3 IFI6 HES7 AJAP1
